Gene set: CPC009 PC3 24H-BRD-K23531129-10.0
Species: Homo sapiens
Database: Enrichr library LINCS L1000 Chem Pert
Set type: genes differentially expressed after treatment with a drug or compound
Resource: https://clue.io/

Up-regulated or higher (18):
- PMPCA (peptidase, mitochondrial processing subunit alpha)
- PMP22 (peripheral myelin protein 22)
- ATP6AP2 (ATPase H+ transporting accessory protein 2)
- RARB (retinoic acid receptor beta)
- KRT84 (keratin 84)
- GUF1 (GTP binding elongation factor GUF1)
- ST3GAL6 (ST3 beta-galactoside alpha-2,3-sialyltransferase 6)
- BTF3P11 (basic transcription factor 3 pseudogene 11)
- PTPRC (protein tyrosine phosphatase receptor type C)
- TM9SF1 (transmembrane 9 superfamily member 1)
- XK (X-linked Kx blood group antigen, Kell and VPS13A binding protein)
- PNLIPRP2 (pancreatic lipase related protein 2 (gene/pseudogene))
- NR2F6 (nuclear receptor subfamily 2 group F member 6)
- NEU2 (neuraminidase 2)
- ADH5 (alcohol dehydrogenase 5 (class III), chi polypeptide)
- PPFIBP2 (PPFIB scaffold protein 2)
- BEND5 (BEN domain containing 5)
- NR2E3 (nuclear receptor subfamily 2 group E member 3)

Down-regulated or lower (7):
AK2, CHD7, CLN5, DHRS2, EML3, SNX11, TIMM9
